Organism: Homo sapiens
Source: Harmonizome dataset DeepCoverMOA Drug Mechanisms of Action
Set type: drug perturbation
Association: gene-small molecule associations by differential expression of gene following small molecule perturbation
Measurement: protein expression by mass spectrometry

High expression (99):
- DOLK (dolichol kinase)
- SEC24D (SEC24 homolog D, COPII component)
- CBLL1 (Cbl proto-oncogene like 1)
- ZBED2 (zinc finger BED-type containing 2)
- STK16 (serine/threonine kinase 16)
- BRWD3 (bromodomain and WD repeat domain containing 3)
- ZNF655 (zinc finger protein 655)
- ACTN3 (actinin alpha 3)
- ORMDL1 (ORMDL sphingolipid biosynthesis regulator 1)
- ANKRD22 (ankyrin repeat domain 22)
- NME6 (NME/NM23 nucleoside diphosphate kinase 6)
- SRD5A3 (steroid 5 alpha-reductase 3)
- DNAJB9 (DnaJ heat shock protein family (Hsp40) member B9)
- TNFRSF6B (TNF receptor superfamily member 6b)
- NRP1 (neuropilin 1)
- ZNF624 (zinc finger protein 624)
- ZC3H14 (zinc finger CCCH-type containing 14)
- PYGM (glycogen phosphorylase, muscle associated)
- SEC11C (SEC11 homolog C, signal peptidase complex subunit)
- ITGB1 (integrin subunit beta 1)
- ERO1B (endoplasmic reticulum oxidoreductase 1 beta)
- IFITM3 (interferon induced transmembrane protein 3)
- TENM2 (teneurin transmembrane protein 2)
- HINT3 (histidine triad nucleotide binding protein 3)
- ZNF646 (zinc finger protein 646)
- SLC12A4 (solute carrier family 12 member 4)
- SLC2A13 (solute carrier family 2 member 13)
- FITM2 (fat storage inducing transmembrane protein 2)
- ADIRF (adipogenesis regulatory factor)
- SSR3 (signal sequence receptor subunit 3)
- JAG1 (jagged canonical Notch ligand 1)
- GPD1 (glycerol-3-phosphate dehydrogenase 1)
- NUCB2 (nucleobindin 2)
- FAM221A (family with sequence similarity 221 member A)
- CYP51A1 (cytochrome P450 family 51 subfamily A member 1)
- ATG4D (autophagy related 4D cysteine peptidase)
- DCBLD1 (discoidin, CUB and LCCL domain containing 1)
- RNF223 (ring finger protein 223)
- POLE4 (DNA polymerase epsilon 4, accessory subunit)
- PDE4DIP (phosphodiesterase 4D interacting protein)
- SLC25A39 (solute carrier family 25 member 39)
- SEC61A2 (SEC61 translocon subunit alpha 2)
- RANBP17 (RAN binding protein 17)
- HID1 (HID1 domain containing)
- LASP1 (LIM and SH3 protein 1)
- WDR90 (WD repeat domain 90)
- MPC2 (mitochondrial pyruvate carrier 2)
- SLC39A7 (solute carrier family 39 member 7)
- HM13 (histocompatibility minor 13)
- PRKD3 (protein kinase D3)
- ULBP3 (UL16 binding protein 3)
- MYDGF (myeloid derived growth factor)
- SLC39A3 (solute carrier family 39 member 3)
- FGFBP1 (fibroblast growth factor binding protein 1)
- PDIA4 (protein disulfide isomerase family A member 4)
- LSM10 (LSM10, U7 small nuclear RNA associated)
- TMC4 (transmembrane channel like 4)
- MT-ND4 (mitochondrially encoded NADH dehydrogenase 4)
- UBAP1 (ubiquitin associated protein 1)
- ERN1 (endoplasmic reticulum to nucleus signaling 1)
- PSMB9 (proteasome 20S subunit beta 9)
- POMT1 (protein O-mannosyltransferase 1)
- TMEM67 (transmembrane protein 67)
- SLC35F2 (solute carrier family 35 member F2)
- DNAJC25 (DnaJ heat shock protein family (Hsp40) member C25)
- MCOLN3 (mucolipin TRP cation channel 3)
- TRIM5 (tripartite motif containing 5)
- SLC6A8 (solute carrier family 6 member 8)
- PLPP6 (phospholipid phosphatase 6)
- SLC41A3 (solute carrier family 41 member 3)
- PRXL2A (peroxiredoxin like 2A)
- FRRS1 (ferric chelate reductase 1)
- CHPF (chondroitin polymerizing factor)
- METTL22 (methyltransferase 22, Kin17 lysine)
- PLAU (plasminogen activator, urokinase)
- TSPAN31 (tetraspanin 31)
- ELL3 (elongation factor for RNA polymerase II 3)
- MMACHC (metabolism of cobalamin associated C)
- ST3GAL4 (ST3 beta-galactoside alpha-2,3-sialyltransferase 4)
- FADS3 (fatty acid desaturase 3)
- SLC16A6 (solute carrier family 16 member 6)
- HGFAC (HGF activator)
- SERPINC1 (serpin family C member 1)
- CHPF2 (chondroitin polymerizing factor 2)
- RHOD (ras homolog family member D)
- TMEM39A (transmembrane protein 39A)
- YIF1A (Yip1 interacting factor homolog A, membrane trafficking protein)
- CR2 (complement C3d receptor 2)
- NPHP4 (nephrocystin 4)
- KCTD18 (potassium channel tetramerization domain containing 18)
- NEIL1 (nei like DNA glycosylase 1)
- BLOC1S3 (biogenesis of lysosomal organelles complex 1 subunit 3)
- AASDH (aminoadipate-semialdehyde dehydrogenase)
- SLC35A1 (solute carrier family 35 member A1)
- DAD1 (defender against cell death 1)
- DNAL4 (dynein axonemal light chain 4)
- BCAR3 (BCAR3 adaptor protein, NSP family member)
- COX7A2 (cytochrome c oxidase subunit 7A2)
- KALRN (kalirin RhoGEF kinase)

Low expression (99):
- SBSN (suprabasin)
- AZGP1 (alpha-2-glycoprotein 1, zinc-binding)
- PIP (prolactin induced protein)
- CELSR3 (cadherin EGF LAG seven-pass G-type receptor 3)
- ACTL8 (actin like 8)
- C1orf50 (chromosome 1 open reading frame 50)
- ACTBL2 (actin beta like 2)
- C7 (complement C7)
- DCLRE1C (DNA cross-link repair 1C)
- KCTD2 (potassium channel tetramerization domain containing 2)
- CBFA2T2 (CBFA2/RUNX1 partner transcriptional co-repressor 2)
- KMT5C (lysine methyltransferase 5C)
- PABIR1 (PP2A Aalpha (PPP2R1A) and B55A (PPP2R2A) interacting phosphatase regulator 1)
- PLA2G6 (phospholipase A2 group VI)
- COL6A3 (collagen type VI alpha 3 chain)
- BCAM (basal cell adhesion molecule (Lutheran blood group))
- FTL (ferritin light chain)
- PLOD2 (procollagen-lysine,2-oxoglutarate 5-dioxygenase 2)
- MVB12B (multivesicular body subunit 12B)
- NR2C1 (nuclear receptor subfamily 2 group C member 1)
- PRKCQ (protein kinase C theta)
- FAM117A (family with sequence similarity 117 member A)
- PRMT9 (protein arginine methyltransferase 9)
- SLC16A10 (solute carrier family 16 member 10)
- FURIN (furin, paired basic amino acid cleaving enzyme)
- CRYBG2 (crystallin beta-gamma domain containing 2)
- MFAP3 (microfibril associated protein 3)
- SNX25 (sorting nexin 25)
- TIMM10 (translocase of inner mitochondrial membrane 10)
- P4HA2 (prolyl 4-hydroxylase subunit alpha 2)
- CERK (ceramide kinase)
- DDAH2 (DDAH family member 2, ADMA-independent)
- ZNF286B (zinc finger protein 286B (pseudogene))
- WLS (Wnt ligand secretion mediator)
- DERPC (DERPC proline and glycine rich nuclear protein)
- ERVMER34-1 (endogenous retrovirus group MER34 member 1, envelope)
- JAGN1 (jagunal vesicle mediated transporter 1)
- SEPSECS (Sep (O-phosphoserine) tRNA:Sec (selenocysteine) tRNA synthase)
- PRSS23 (serine protease 23)
- ZNHIT1 (zinc finger HIT-type containing 1)
- TMEM160 (transmembrane protein 160)
- TEPSIN (TEPSIN adaptor related protein complex 4 accessory protein)
- ZNF480 (zinc finger protein 480)
- LAMA2 (laminin subunit alpha 2)
- ALKBH7 (alkB homolog 7, RNA demethylase)
- GVINP1 (GTPase, very large interferon inducible pseudogene 1)
- N4BP3 (NEDD4 binding protein 3)
- PTPN18 (protein tyrosine phosphatase non-receptor type 18)
- RNF7 (ring finger protein 7)
- SPIN4 (spindlin family member 4)
- ARL8A (ARF like GTPase 8A)
- PEG10 (paternally expressed 10)
- MNX1 (motor neuron and pancreas homeobox 1)
- GALNT11 (polypeptide N-acetylgalactosaminyltransferase 11)
- TMEM186 (transmembrane protein 186)
- ZNF362 (zinc finger protein 362)
- SRSF8 (serine and arginine rich splicing factor 8)
- YBX3 (Y-box binding protein 3)
- NOVA1 (NOVA alternative splicing regulator 1)
- ITGB8 (integrin subunit beta 8)
- B4GALNT1 (beta-1,4-N-acetyl-galactosaminyltransferase 1)
- RAP1B (RAP1B, member of RAS oncogene family)
- TPK1 (thiamin pyrophosphokinase 1)
- PIMREG (PICALM interacting mitotic regulator)
- VASN (vasorin)
- HIVEP1 (HIVEP zinc finger 1)
- ATPSCKMT (ATP synthase c subunit lysine N-methyltransferase)
- COL2A1 (collagen type II alpha 1 chain)
- ICAM5 (intercellular adhesion molecule 5)
- SYBU (syntabulin)
- TMEM87B (transmembrane protein 87B)
- ALPK1 (alpha kinase 1)
- FAM219B (family with sequence similarity 219 member B)
- ARSK (arylsulfatase family member K)
- DCLRE1B (DNA cross-link repair 1B)
- EGFL7 (EGF like domain multiple 7)
- COX15 (cytochrome c oxidase assembly factor COX15)
- SLC67A1 (solute carrier family 67 member 1)
- SEPTIN7 (septin 7)
- FBXL6 (F-box and leucine rich repeat protein 6)
- LAMP2 (lysosome associated membrane protein 2)
- GALNT5 (polypeptide N-acetylgalactosaminyltransferase 5)
- ABCC9 (ATP binding cassette subfamily C member 9)
- NEMP2 (nuclear envelope integral membrane protein 2)
- ETAA1 (ETAA1 activator of ATR kinase)
- DHRS4L1 (dehydrogenase/reductase 4 like 1 (pseudogene))
- SCARA3 (scavenger receptor class A member 3)
- MAGEA12 (MAGE family member A12)
- GPRASP2 (G protein-coupled receptor associated sorting protein 2)
- S100A5 (S100 calcium binding protein A5)
- DIXDC1 (DIX domain containing 1)
- NUDT8 (nudix hydrolase 8)
- PGGHG (protein-glucosylgalactosylhydroxylysine glucosidase)
- PARD6G (par-6 family cell polarity regulator gamma)
- PRSS12 (serine protease 12)
- SEMA3A (semaphorin 3A)
- NSUN3 (NOP2/Sun RNA methyltransferase 3)
- RSPRY1 (ring finger and SPRY domain containing 1)
- ADCY3 (adenylate cyclase 3)

Gene set: ML349
Link: https://pubchem.ncbi.nlm.nih.gov/compound/16193817
